Organism: Mus musculus
Source: Enrichr library Gene Perturbations from GEO
Set type: genes differentially expressed after knockdown, knockout, mutation or overexpression of the named gene
Resource: http://www.ncbi.nlm.nih.gov/geo/

Up-regulated or higher (315):
1110038B12Rik, 1810055G02Rik, 2810025M15Rik, Abhd17a, Acot7, Actb, Actn1, Adgra3, Adipor1, Adora2b, Ak1, Akap12, Aldh2, Alyref, Ank, Ankrd1, Anxa3, Aprt, Arl6ip5, Arln, Arpc3, Arpc4, Arpc5, Atp1a1, Atp1b1,
Atp1b3, Atp5f1c, Atp5f1d, Atp5mc3, Atp5mf, Atp5mj, Bax, Bex3, Birc5, Bola2, Btf3, C1qbp, C1qtnf3, Cav1, Cavin2, Ccdc86, Ccn2, Ccn5, Ccnd1, Cct6a, Cd44, Cd81, Cdc20, Cdc42ep3, Cdkn1a,
Cetn3, Chchd1, Chmp4b, Cited2, Ckb, Clptm1l, Cnih4, Col2a1, Cops8, Cops9, Cox19, Cox6b1, Cox6c, Cpe, Crip2, Crlf1, Cryab, Cstb, D8Ertd738e, Dbi, Ddah1, Dlk1, Dmac1, Dpagt1, Dpysl3,
Dynll1, Eef1a1, Eef1d, Eef1g, Eif3l, Eif4a1, Eif4g1, Elob, Emc6, Emp3, Ephx1, Erh, Erp29, F2r, Fhl1, Fkbp4, Flnc, Fscn1, Fst, Fth1, Fxyd5, Fzd7, Gadd45a, Gadd45g, Gapdh,
Gar1, Gas6, Rgs16, Gfus, Ghr, Gja1, Glrx5, Gnb1, Gnb2, Gng10, Got2, Gpx1, Gpx8, Gspt1, H19, H1f2, H2ac10, H2ac12, H2ac13, H2ac7, H2ax, H2bc11, H2bc7, Has2, Hat1,
Hbegf, Hibadh, Higd2a, HIST1H2AP, Hmga1, Hmgn3, Hnrnpc, Hras, Hsp90ab1, Hsp90b1, Hspb1, Hspb6, Dap, Id1, Ier3, Igf2, Igfbp5, Impdh2, Inhba, Jmjd6, Klf2, Klf6, Klk8, Lamtor4, Ldha,
Lmo4, Lsm3, Lsm8, Ly6a, Fez1, Maged2, Mak16, Map2k3, Mapre1, Mcm5, Mdh2, Mdm2, Mgp, Mgst3, Morf4l2, Mrpl12, Mrpl23, Mrpl33, Mrps21, mt-Cytb, Mtpn, Myl9, Mylk, Nadk, Ndufa12,
Ndufa3, Ndufb6, Ndufc2, Ndufs6, Nedd8, Ngf, Nhp2, Nme1, Nop56, Npm1, Npm3, Npm3-ps1, Nrp1, Nup62, Nup85, Odc1, Id3, Orc6, P3h4, Pabpn1, Pcolce, Pdgfa, Pdia3, Pdlim1, Pdlim7,
Pdrg1, Pgp, Phc2, Phlda1, Phlda3, Plac9, Plaur, Plp2, Plpp1, Polr1d, Polr2l, Pomp, Ppa1, Ppia, Ppm1g, Ppp1r11, Ppp2cb, Ppp4c, Prdx2, Prdx4, Psma2, Psma4, Psmb4, Psmb7, Psmc4,
Psmd1, Psmd4, Psmd8, Pttg1ip, Rab5if, Ranbp1, Rassf1, Rgs4, Cck, Rn18s, Rnf187, Rnpep, Rpl23, Rpl24, Rpl27, Rpl34, Rpl35, Rpl36al, Rpl37, Rpl38, Rpl41, Rps10, Rps11, Rps15, Rps19,
Rps2, Rps25, Rps26, Rps27a, Rps27l, Rps29, Rps3, Rps4x, Rps6, Rps8, Rps9, S100a11, S100a4, Sdc2, Selenoh, Senp2, Serf2, Serpine2, Sgk1, Sif1, Siva1, Slc25a5, Slc35b1, Slc39a6, Slc6a6,
Smdt1, Smim15, Smn1, Sms-ps, Snrpd1, Snrpf, Srm, Stip1, Strap, Supt4b, Tagln2, Tcp1, Tfrc, Thyn1, Timm17a, Timm8b, Timp1, Timp2, Tmem120a, Tmem147, Tmem184b, Tmem254, Tmem43, Tnfaip1, Tnfrsf12a,
Tpm1, Trappc4, Trir, Tuba1b, Tubb4b, Tubb6, Ubl4a, Ubl5, Uqcr11, Vcp, Vti1b, Wdr1, Wsb1, Ybx1, Ywhah

Down-regulated or lower (285):
2310033F14Rik, 4930533K18Rik, A130010C12Rik, A730054J21Rik, Aacs, Aars1, Acly, Acot13, Actg2, Adam9, Adamts2, Adh7, Adprh, Agrn, Akr1a1, Antxr1, Anxa2, Arpc2, Asns, Atf4, Atf5, Atp5f1b, Atp5if1, Atp5pd, Atp6v1a,
Bgn, Bhlhe40, Bicc1, Bmp1, Bmper, Calu, Ccl7, Ccn4, Cd164, Cd59a, Cd63, Cdkn2b, Cebpb, Cfdp1, Cggbp1, Chac1, Chchd10, Clec2d, Clic4, Col16a1, Col1a1, Col1a2, Col3a1, Col4a1, Col4a2,
Col5a1, Col6a1, Col6a2, Col7a1, Colgalt1, Coro1c, Cotl1, Cox4i1, Crabp1, Cst3, Ctdsp2, Ctsb, Ctse, Ctsk, Cyb5b, Cyb5r1, Cyp51, Dazap2, Dcakd, Dcn, Ddit3, Ddit4, Dennd2b, Dpp7, Dynlt3,
Ednra, Eef2, Egr1, Eif1, Eif3c, Eif3f, Eif4ebp1, Eif4h, Etf1, Ets2, F2rl1, Fads1, Fbln2, Fcgrt, Fdps, Fkbp9, Flna, Flt1, Fn1, Fstl1, Gak, Gars1, Glg1, Gm10029, Gm12816,
Gm4832, Gm6548, Gm6988, Gpx7, Grina, Grn, Gstm2, Gsto1, H2az1, H3c13, H3f3b, Hbp1, Hcfc1, Herpud1, Hjurp, Hnrnpab, Hp1bp3, Hspa9, Hspe1, Htra1, Idh2, Ifi27, Ifitm1, Ifitm2, Ifitm3,
Il11ra1, Il1rl1, Itga11, Itgb5, Bri3, Kdelr3, Kidins220, Klhdc2, Kpnb1, Krtcap2, Lamp2, Lbh, Ldb1, Lgals3, Lgals3bp, Loxl1, Lrp10, Lrrc15, Lrrc17, Lsm10, Maf1, Maged1, Man2a1, Marcks, Mcrip1,
Mfap4, Mif, Mlf2, Mmp14, Mmp9, Mrps18c, Msmo1, mt-Atp6, mt-Co2, mt-Nd1, Mt1, Psap, Mtch1, Mthfd2, Nars1, Ndufv1, Nedd9, Nfe2l1, Nnmt, Nrep, Nt5c3, Olfml3, Osbpl9, P4hb, Pcsk9, Pdgfrb,
Pdha1, Pdpn, Pdzrn3, Phf10, Phgdh, Pkm, Plk2, Ppib, Ppic, Prdx1, Prnp, Psat1, Ptk7, Ptn, Lars1, Pygo2, Rabac1, Ralbp1, Rap1b, Rars1, Rbp1, Rhbdf1, Rnaset2b, Rnpepl1, Rnu6,
Rpl10a, Rpl12, Rpl13a, Rpl18a, Rpl19, Rpl26, Rpl3, Rpl32, Rpl36a, Rpl39, Rpl9, Rplp1, Rplp2, Rpn2, Rps12, Rps14, Rps21, Rps24, Rps3a1, Rps5, Rps7, Rragc, Saraf, Scarf2, Scd1,
Scd2, Sec11a, Selenon, Sem1, Serpinf1, Serpinh1, Spp1, Shisa5, Slc6a8, Slc7a3, Slit3, Snhg12, Snx24, Acat2, Sparc, Sqle, Sqstm1, Stat3, Synpo, Thbs1, Thbs2, Thy1, Tmbim6, Tmed10-ps, Tmed9,
Tmem126a, Tmem176b, Tmem204, Tmsb10, Tnc, Tpi1, Tpm4, Tram1, Trib3, Trio, Triobp, Tuba1a, Twist2, Txndc5, Txnip, Uap1l1, Ubap2, Ubb, Ubb-ps, Uba52, Ugcg, Uqcc2, Urod, Vdac1, Wls,
Xbp1, Xpot, Ypel3, Ywhab, Zcchc24, Zfas1, Zfp36l1, Zfyve21, Zyx

Set: Gadd45a KO mouse GSE43318 sample 3108
Study: GSE43318
